Organism: Homo sapiens
Source: Enrichr library LINCS L1000 Chem Pert
Set type: genes differentially expressed after treatment with a drug or compound
Resource: https://clue.io/

Up-regulated or higher (107):
ARHGAP28, FZD1, DPYSL4, CASQ1, OXA1L, DSG2, CAPN10, DDR2, DPM3, HMGA2, NRG1, AK2, LSM14A, REEP5, B9D2, GNB5, ATP6V1C1, CA12, ATAD2, VPS26C, EZH2, CD59, CYLD, CACYBP, ALG8,
HAVCR1, COQ8A, FNDC4, NPRL3, CACNA1G, B3GNT3, DHRS9, CHD7, RNPS1, POLD4, ACTB, GNG5, CD6, APEH, CEP85, ASCL1, EHMT1, ASMTL, CCL5, GAPDH, NPR2, ADAMTS8, LPCAT4, ASF1B, ATP5PD,
AMACR, KIF5C, IL22RA1, DLGAP1, NR3C1, ATP9A, CDHR1, EDNRB, PTPN12, CAPN1, DRD1, ERG28, NOTCH1, NAXD, DCPS, ASAP2, PSMA7, PTPN21, HLA-F-AS1, GUF1, CR2, GNAT1, CHRDL1, CCDC40, PKP3,
CBFA2T2, NUP93, MTHFD2, ARL2BP, AGRN, COPS7B, MAP2K5, ANXA11, ARID4B, PIGF, EP400, GPR12, ERLIN1, PTGS1, CGREF1, BHLHE40, GFAP, PRG4, JCHAIN, BATF, DENR, DCP1A, CHMP2B, CCDC33, MSH6,
CLTA, RAB4A, GM2A, GPRASP3, DLGAP4, CH25H, DPYD

Down-regulated or lower (47):
RFC5, MSX1, KCNJ12, HOXA10, FEV, ZNF287, LOC100508797, CDK19, ZSWIM1, IFNA2, PRDM2, SLC26A1, ZXDC, SPATA6, CHD5, TBC1D1, ZWILCH, OPRM1, EIF2B3, ADAM10, HUS1, ADRB3, NRXN2, DDX28, INF2,
ZNF862, CSNK1A1, GUCY1B2, HFE, CHRNA5, LAMB4, ABCF1, ZWINT, ARHGAP11A, PTMA, NR4A2, RREB1, CXCL2, LIMCH1, TNFRSF9, CLN5, ZSCAN5A, TMT1A, ZXDB, NQO2, NXT1, CD40

Gene set: CPC006 HCT116 6H-mk-2206-10.0
